Gene list: CPC010 PC3 24H-geldanamycin-10.0
Species: Homo sapiens
Database: Enrichr library LINCS L1000 Chem Pert
Set type: genes differentially expressed after treatment with a drug or compound
Resource: https://clue.io/

Up-regulated or higher (32):
ACAN ACAP1 ADD3 ADH5 AMOT ANKS1B API5 BSPRY C5 CASP8 CENPC CPPED1 CRISP1 CYP51A1 DICER1 EML3 EPB41L2 GYG2 HSP90B1 HSPH1 IDS IGHM MELK NREP RFX1
RIMS2 RITA1 SLC38A6 TCF3 ZNHIT1 ZPBP ZRSR2

Down-regulated or lower (69):
- ACSBG1 (acyl-CoA synthetase bubblegum family member 1)
- ADAM20 (ADAM metallopeptidase domain 20)
- AHNAK (AHNAK nucleoprotein)
- ALPL (alkaline phosphatase, biomineralization associated)
- APC2 (APC regulator of Wnt signaling pathway 2)
- ARHGAP28 (Rho GTPase activating protein 28)
- ARHGAP32 (Rho GTPase activating protein 32)
- ASB4 (ankyrin repeat and SOCS box containing 4)
- ASPH (aspartate beta-hydroxylase)
- ATF1 (activating transcription factor 1)
- ATP6V1D (ATPase H+ transporting V1 subunit D)
- ATRX (ATRX chromatin remodeler)
- AXIN1 (axin 1)
- BCL6 (BCL6 transcription repressor)
- C10orf95 (chromosome 10 open reading frame 95)
- C7 (complement C7)
- CACNB2 (calcium voltage-gated channel auxiliary subunit beta 2)
- CANT1 (calcium activated nucleotidase 1)
- CCL5 (C-C motif chemokine ligand 5)
- CCNB2 (cyclin B2)
- CDKL3 (cyclin dependent kinase like 3)
- CHRNA4 (cholinergic receptor nicotinic alpha 4 subunit)
- CNOT4 (CCR4-NOT transcription complex subunit 4)
- CNPPD1 (cyclin Pas1/PHO80 domain containing 1)
- CPNE6 (copine 6)
- CYP51A1 (cytochrome P450 family 51 subfamily A member 1)
- DICER1 (dicer 1, ribonuclease III)
- DLEC1 (DLEC1 cilia and flagella associated protein)
- DNASE1L1 (deoxyribonuclease 1 like 1)
- DUSP1 (dual specificity phosphatase 1)
- DYRK1B (dual specificity tyrosine phosphorylation regulated kinase 1B)
- EHMT1 (euchromatic histone lysine methyltransferase 1)
- EIF4EBP1 (eukaryotic translation initiation factor 4E binding protein 1)
- EPB41L1 (erythrocyte membrane protein band 4.1 like 1)
- FAM153A (family with sequence similarity 153 member A)
- GABRG2 (gamma-aminobutyric acid type A receptor subunit gamma2)
- GAS7 (growth arrest specific 7)
- GLUL (glutamate-ammonia ligase)
- GRB10 (growth factor receptor bound protein 10)
- GUCY1A2 (guanylate cyclase 1 soluble subunit alpha 2)
- GUCY1B1 (guanylate cyclase 1 soluble subunit beta 1)
- GYPA (glycophorin A (MNS blood group))
- HEBP1 (heme binding protein 1)
- HFE (homeostatic iron regulator)
- HNRNPH3 (heterogeneous nuclear ribonucleoprotein H3)
- HS3ST3A1 (heparan sulfate-glucosamine 3-sulfotransferase 3A1)
- KHSRP (KH-type splicing regulatory protein)
- MISP (mitotic spindle positioning)
- NR1H2 (nuclear receptor subfamily 1 group H member 2)
- NR3C1 (nuclear receptor subfamily 3 group C member 1)
- NRAS (NRAS proto-oncogene, GTPase)
- NRIP1 (nuclear receptor interacting protein 1)
- NUBP2 (NUBP iron-sulfur cluster assembly factor 2, cytosolic)
- OGT (O-linked N-acetylglucosamine (GlcNAc) transferase)
- OTUB1 (OTU deubiquitinase, ubiquitin aldehyde binding 1)
- PSMG1 (proteasome assembly chaperone 1)
- PTPN21 (protein tyrosine phosphatase non-receptor type 21)
- PTPRA (protein tyrosine phosphatase receptor type A)
- RNPS1 (RNA binding protein with serine rich domain 1)
- RUVBL1 (RuvB like AAA ATPase 1)
- SLC25A5 (solute carrier family 25 member 5)
- SYTL2 (synaptotagmin like 2)
- SZRD1 (SUZ RNA binding domain containing 1)
- TANK (TRAF family member associated NFKB activator)
- TRAM2 (translocation associated membrane protein 2)
- TRIM2 (tripartite motif containing 2)
- VPS26C (VPS26 endosomal protein sorting factor C)
- ZNF83 (zinc finger protein 83)
- ZNF862 (zinc finger protein 862)
